Gene list: Setmar Sequence-Specific Histone-Methylase Broad GSE108773 1
Species: Homo sapiens
Database: Enrichr library RNAseq Automatic GEO Signatures Human
Study: GSE108773
Set type: genes differentially expressed between conditions of a GEO RNA-seq study

Up-regulated or higher (250):
BTN3A2, ZNF618, RNF43, COL9A2, OXGR1, DNAJC22, AIF1L, FXYD6, SORT1, PDGFC, ANK3, C1QTNF6, CCND1, TET1, ABTB2, TRIB2, CNIH3, CAPN6, CLSTN3, KCNA2, KANK4, THBS4, ABCB9, DPYSL5, FHOD3,
NLGN3, AXIN2, DHX36, LGR4, NRCAM, GPNMB, TGFA, HLCS, FAM20C, WLS, TTC3, SLC25A48, PIK3C2B, HEG1, ETV6, LYPD6, SOX2, TNFAIP2, PLEKHG1, SLC1A3, SLC5A12, SOX9, FMN1, C21orf58, GALNT17,
PKHD1, SLC12A7, PDGFRA, UNC5B, DRD1, BHLHE41, CD34, TTYH1, LBH, TMEM255A, IGSF10, BAHCC1, RHOJ, OSBPL10, MEX3A, KDM6B, HEXB, NKD1, PBXIP1, CDKN2B, L1CAM, PI15, ARL4C, LRRC3, VWA5B2,
PLEKHB1, NRXN3, MFSD2A, FADS2, RP11-864G5.1, COL14A1, IL17RD, OBSCN, LAMA4, SOSTDC1, ATP6V0A1, BTN3A1, VASH1, C1R, JAKMIP2, GASK1B, RALGPS1, RASSF4, MYOCD, ZSCAN18, HMCN1, EFNB3, BCL2L11, TAFA5, SERPINF1,
DIP2C, ANGPT1, KIAA0040, FOLR1, GLI3, IGSF3, NOVA2, MAP2K6, OLFML3, HHIP, RGS4, ABCA1, GPRC5B, OLFML2A, PLXND1, MMP15, PAPLN, IFIT1, DAB2IP, NELL1, RNF217, MAOB, IGFL3, PRTG, SSPN,
YBX2, DTX1, L3MBTL4, SH3BP5, DNM3, RNF152, RIMS4, ECM1, USH1C, PRR36, NPFFR1, MGAT3, GALNT15, MCF2L, NOTCH3, NYNRIN, ANOS1, ITGB3, PBX1, ZNF860, HEPH, WWTR1, CHST15, PARP9, MMP2,
ARAP1, RASSF2, FAM168A, AKR1C3, CRISPLD1, BICC1, GLI2, GBP1, PDE3A, RAPGEF5, C11orf96, JUP, HR, CIPC, IGFL4, FGD5, TMEM63C, OGDHL, SOX6, GBP2, TNIK, ETV1, SVIL, CSGALNACT1, IGFBP5,
PDE4B, AL513122.2, PCOLCE, MAMDC2, MN1, TNNC1, ZNF608, KRT14, RGS5, HAPLN1, ASTN1, PDE1C, SESN3, HMGA2, HPCAL4, TTC28, PLCH1, NES, PHLDA1, SLC26A2, UNC13A, PIPOX, IGF2, RAB11FIP4, TRANK1,
BAIAP3, CCN3, ROR1, CA8, SHROOM2, PARD3B, KCNC3, SLC8A2, FREM2, CFI, UBE2L6, IGLON5, TRIL, LRIG3, PRICKLE1, CALHM5, NREP, TMPRSS2, ITGB8, GLI1, KCND3, CKMT1B, SEMA6C, TRO, ZXDA,
VSTM4, DYNC1I1, GSTM4, NRP1, RIMS3, LEF1, SH3TC2, VAMP1, PPARGC1A, KIAA1210, KLHL24, MAT1A, LDLRAD4, ENC1, BIRC3, NPAS2, CXCL14, LAMB1, DPYSL3, F2R, DOCK4, MAST1, HMGCS2, SLC2A12, P2RY2

Down-regulated or lower (250):
AASDHPPT, AC027612.6, ACAT1, ADAM12, ADAMTS5, AIMP2, AJUBA, ALKBH8, AMIGO2, ANKRD1, ANP32B, ANXA1, AOX1, APMAP, ARG2, ATAD3A, ATAD3B, ATF3, AXL, B4GALT1, BCR, BGN, BIRC2, BNIP3, BOP1,
C1GALT1, C4orf46, C6orf132, CA2, CADM1, CAPN2, CARD10, CAV1, CAV2, CAVIN1, CCDC86, CCZ1B, CD33, CD44, CD70, CDC42EP1, CDH13, CDK11A, CDK11B, CEBPG, CFAP58, CGB8, CHAC1, CHORDC1, CITED2,
CLDN1, CLNS1A, CMKLR2, CNN1, COL1A2, COMMD7, COTL1, CPA4, CREB3L1, CRYAB, CTAG2, CTNNAL1, CTSL, CUL5, CYP24A1, DAGLB, DCBLD1, DCUN1D5, DDX10, DLAT, DNAJB2, DNAJB5, DUSP1, DUSP14, DVL1,
DYNLT1, EDN1, EIF3B, EIF3E, EIF3H, EIF3J, EIF4EBP1, ELAPOR1, ELFN2, ELL2, ENG, EPB41L4B, EPHA2, ERH, EVA1A, EZR, FAM107B, FBXO5, FDX1, FGF2, FJX1, FNDC1, FOSL1, FRMD6, FST,
FSTL3, FUT8, GADD45A, GAS1, GBE1, GLIPR1, GPR176, GSPT1, HBE1, HBG2, HHLA1, HK2, HSPB8, ICAM1, ID1, ID4, IL13RA2, IL18, IL7R, KDELR2, KLF5, KLF6, KRT75, KRT80, KRT81,
LAMC2, LAYN, MAFK, MAP2K3, MAP3K7CL, MARCHF4, ME2, MEGF6, MICALL1, MIS18A, MISP, MMP13, MMP24, MMP3, MND1, MRTO4, MSANTD3, MSANTD4, MTARC1, MTHFD1L, MTHFD2, MYBL1, MYC, NADK, NARS2,
NCF2, NEGR1, NF2, NIP7, NKAPD1, NME7, NOB1, NOC2L, NOG, NOP56, NRG1, NUCLEOLIN, NUDCD1, ODAPH, ODC1, PAGE1, PAICS, PCID2, PCLO, PDLIM1, PEA15, PGM5, PLRG1, PMM2, PNMA5,
POGLUT3, POLR1E, PPARG, PPID, PPP1R14C, PPP2R1B, PRXL2C, PSG4, PSG5, PSG9, PTPRN, PTS, RAB32, RAC1, RANGAP1, RASSF1, RBM7, RCAN1, RDX, REXO2, RFPL4A, RND3, RNF216, RRAS2, RRS1,
RSL1D1, RSL24D1, RUSC2, RWDD2B, SACK1H, SCG5, SDHD, SEMA7A, SERPINB7, SERPINE1, SFN, SLC1A4, SLC35F2, SLC3A2, SLC7A5, SNAPC1, SPATA31C2, SRM, SSU72, SYTL3, TAGLN2, TARS1, TBL1X, TFPI, TGFB2,
THAP12, TIMP3, TMEM123, TMEM47, TNFRSF8, TRIM29, TRIP13, TRNP1, TSPAN5, TTLL12, TUBA4A, TUFT1, UAP1, UBQLN1, VEGFC, VGLL3, VLDLR, VOPP1, WNT7B, YARS1, YWHAH, ZFP36L1, ZNF367, ZNF404, ZW10
